Signature: LPA
Species: Homo sapiens
Database: PTMsigDB
Category: sites that change under a treatment, curated by PhosphoSitePlus

Proteins with sites that go up (12):
- GSK3B (glycogen synthase kinase 3 beta): S9 up; PMID 11035810, 16987962, 11884598, 12181443
- MAPK1 (mitogen-activated protein kinase 1): T185 up; Y187 up; PMID 16928771, 15994317, 12181443, 20071362, 12571246
- PRKD2 (protein kinase D2): S706 up; S710 up; PMID 16928771, 20071362
- RPS6KA1 (ribosomal protein S6 kinase A1): S380 up; PMID 20071362, 25855080, 27053111
- MAPK3 (mitogen-activated protein kinase 3): T202 up; Y204 up; PMID 16928771, 15994317, 12181443, 20071362
- CFL1 (cofilin 1): S3 up; PMID 10436159, 25954875
- AKT1 (AKT serine/threonine kinase 1): S473 up; T308 up; PMID 11402048, 14657000, 12181443
- NFKBIA (NFKB inhibitor alpha): S32 up; PMID 16928771, 27053111
- MAPK14 (mitogen-activated protein kinase 14): T180 up; Y182 up; PMID 16928771, 12181443
- GSK3A (glycogen synthase kinase 3 alpha): S21 up; PMID 11035810, 12181443
- MAP3K3 (mitogen-activated protein kinase kinase kinase 3): T516 up; S520 up; PMID 20448038, 20068038
- PRKD1 (protein kinase D1): S910 up; PMID 20071362, 27053111
